DTYMK
Homo sapiens, Enrichr library LINCS L1000 CRISPR KO Consensus Sigs

Set type: genes differentially expressed after knockdown, knockout, mutation or overexpression of the named gene
Resource: https://maayanlab.cloud/sigcom-lincs/#/Download

Up-regulated or higher (244):
GOLIM4, AGR2, MID1IP1, RAB21, S100P, EML1, MYBPC2, IFIT1, KCNK3, POLD2, MYL1, BACE1, TRIP13, ALDH3A1, CHCHD7, GLRB, SORBS2, CD320, CCL20, LGALS2, NVL, ECI2, TPSB2, PDE4DIP, CCR2,
CRYM, ZBTB38, LARP6, PTX3, HPCAL1, LUM, ALDH3B1, ZBED1, IPCEF1, TGFBI, GTF2IRD1, CYP1B1, RFC4, RIN2, CXCL14, DKK3, PDZK1, PRKCA, LDLRAP1, MAP7, SELENOP, CENPU, CXCL2, MB, MICAL2,
PDGFC, ZNF318, AGAP1, UCP2, CENPF, GOLM1, NPY, PLAGL1, CEACAM8, SORBS3, AQP3, MNDA, ACE2, LPCAT1, COL4A5, RPS4Y1, DACH1, FGFR3, SLC7A8, MELK, CDC42BPB, UBR7, CRKL, RAB33A, POLR1D,
CHAC1, FOXM1, PHACTR2, MAGED1, ODC1, PROCR, DTL, IRS2, PRIM1, NEFH, ZNF652, LRIG1, NUCB2, P3H2, EFNB2, DUT, F3, NFE2L3, DDX3Y, EIF1AY, TARP, PRDX4, LGR5, C2CD2, HBD,
NEDD9, CDR2L, TBC1D16, BPHL, SAMSN1, SLC3A1, GINS1, GSTA4, LGR4, DLK1, ETS2, MAD1L1, SPOCK2, CCNB2, KDM5D, PGC, LRP5, ALDH6A1, TMEM158, COPS7A, NUSAP1, ATP2A1, CCL2, RRM2, NPTX2,
GUSB, SNAP25, ENTPD6, DEPTOR, MSMB, PKM, EGFL6, QPCT, SCD5, CLGN, RBPMS, PLXNA2, MYL2, PPM1H, CREB3L1, FOSL2, GPRC5C, LAPTM4B, RPS6KA2, CALB1, BIN1, TACC2, TCIM, TSPAN4, SUSD6,
TTN, ACTN2, PRUNE2, TPSAB1, TOB1, CHGB, ACTA1, ROCK2, SLC16A4, DHCR24, PCNA, CH25H, PMEPA1, FZD5, C2, MSLN, SCGB1A1, OLFM4, MYBPC1, ZBTB18, STC1, GNAS, ST18, F5, HAT1,
AKR1C3, FASN, TULP4, INPP5A, SLCO4C1, FOLR1, NUP85, CPB1, OGFRL1, TBCD, CACNA1D, SMARCA2, CLCN4, FBN2, GINS4, MGAM, TBL1X, CDC42EP4, POPDC3, ANK2, DPYSL4, SIK1, SUV39H1, GDF15, PDGFA,
CNR1, BASP1, DAPK1, FAM171A1, CXCL1, WT1, PTPRN2, ZNF395, RTN2, PUF60, TNNC2, CXCL3, TSPAN8, SERPINA1, SEZ6L2, TLK2, MFHAS1, FKBP14, DEGS1, TXNDC9, CYFIP2, COQ8A, TGM2, UNC13B, MANSC1,
KLHL41, COL4A6, APLP2, USP13, CKM, FBLN5, PCLAF, CDK19, PPP3CA, ST6GALNAC5, CAPN3, TBC1D31, LYPLA1, MAF, AOX1, MYH2, ABCC4, CACNA2D2, CIT

Down-regulated or lower (242):
VAMP8, MYOF, OPN3, CFD, CRABP1, CXCL12, ECM1, CAPRIN1, C9, ACKR3, RHCG, GAB1, ZNF589, DAAM1, NID1, VAV3, LCN2, DIO1, AEBP1, SKAP2, CHST15, F12, MAL, RIMS3, SC5D,
KMO, KRT14, MARCKS, CCL5, U2AF1, CD300A, CA2, CDH1, CRP, CYB5R2, MMP9, UCHL1, GLUL, KRT5, XPO7, MT1H, CD200, CXCL10, CILP, SPINK2, ESR1, FHL1, MT1X, PAPSS2, TBC1D9,
MAFB, S100A8, ALCAM, MMP12, CXCL9, SYNM, CYFIP1, MXRA5, TIMP3, ABCA8, KRT23, SCGB1D2, PSMF1, THBD, FAXDC2, IVL, ATF3, COG2, SLC6A14, BST2, TRIM22, SERPINF1, GSTZ1, KDM3A, LPL,
ABCA6, ADIRF, MBNL2, S100A10, TCL1B, MAOB, PLSCR4, ADM, ANXA1, ABCG2, LBP, AKR1B10, HPS5, MT1F, TMEM45A, LGMN, HLA-DQA1, PRPH, BAX, LRRFIP1, G0S2, CST6, IKBKE, RBP1, PRKAR2B,
HOXA5, VCL, STRN3, DNM1L, BCL2A1, ST3GAL5, PPP1R3C, KRT16, ADGRG1, ST3GAL6, PLIN3, GATM, PLAC8, TTR, GRAMD1C, CX3CL1, SCGB2A2, BTK, GPER1, APOC2, NPDC1, AHNAK, FAM3C, ALDH5A1, IFI16,
SELL, HPGD, CLCA4, HACD3, KRT15, SLC1A1, VNN1, ARHGAP32, PLCG2, KCNMB4, RNF128, CXCR4, CHI3L1, ID3, AMIGO2, THBS2, ISYNA1, PLEKHJ1, PLS3, PROM1, PHLDA1, PRR7, CCN1, DMTF1, SUPV3L1,
SLC43A3, FABP4, CAST, BLNK, TAGLN2, COG7, GUK1, GOLT1B, CIB1, TMEM50B, TUBB6, HAPLN1, MT1G, ADGRG2, METRN, NTAN1, EIF5A, BMP7, RUFY2, ETFB, BSPRY, TUBB2B, LEPR, IDS, PLEK,
ID4, MT1HL1, VAMP1, PXDN, COCH, CRK, VAT1, FXYD5, FAM162A, RFC5, NDRG2, CIAPIN1, EFHD1, SYT17, SUSD4, TFPI, AZGP1, DSTN, SLC25A20, RADX, ERAP1, CD53, TF, KLK12, CYP2E1,
SERPINB5, SPRR1A, SERPINB4, DACT1, IL1RN, MT1E, CRABP2, FN1, UBA6, DNASE1L3, GBP2, KLK10, CD59, BEX1, ANXA10, MXI1, S100A7, HAMP, POU2AF1, NPRL2, PHACTR1, MEF2C, BEX4, DCUN1D4, SERPINA3,
SESN1, TMED9, AREG, FCGBP, TAP2, NOTCH3, ADGRG6, FGFBP1, MT2A, CRELD2, LAMA4, GDPD3, PEG10, AIM2, GSTM3, LTA4H, MCAM
